# Plicamycin_MIA PaCa-2

Organism: Homo sapiens
Source: Harmonizome dataset Tahoe Therapeutics Tahoe 100M Perturbation Atlas
Set type: drug perturbation
Association: gene-drug perturbation associations by differential expression of gene following drug perturbation
Measurement: gene expression by RNA-seq

Plicamycin perturbation in MIA PaCa-2 cell line (Tahoe Therapeutics)

Increased expression (100):
PTMA, HSP90AB1, HSP90B1, TMSB4X, FMNL2, CANX, PABPC1, NPM1, KTN1, HSP90AA1, VIM, DST, SET, GBE1, ENO1, EFNA5, NFAT5, MYOF, RPS12, RAI1, PGK1, DLG1, EHBP1, DNAJC5, SRGAP1,
IMMP2L, PLK2, HSPA9, UACA, P4HA1, HNRNPU, RAD51B, TANC2, MBNL2, GOLGA4, SRSF11, CDK19, SEMA3A, MYH9, TOP2A, TPR, SMG1, TSC22D1, RPS6, TRIO, TAF15, CALR, RPS3, BNIP3L, GARS1,
EEF1A1, IL1RAPL1, DOCK11, ZDHHC14, LPP, EPHA4, RERE, APP, PCBP2, MSN, TTC3, ZCCHC7, SMURF2, MLLT10, ESYT2, XPO1, PRRC2C, CRIM1, SEMA3C, MACF1, FNIP1, LUC7L3, PDIA6, TMF1, AKAP9,
LRRFIP1, KCNMA1, SETD5, RBM25, RPL3, WASF2, NUCKS1, SLK, HDGF, HERC4, TPM3, HNRNPA1, ANKRD11, PTPRF, PUM2, ENO2, FAM13B, LARS1, FXR1, CFAP299, GNPDA1, PLEKHA4, EIF3A, MOK, CAPRIN2

Decreased expression (100):
- GAPDH (glyceraldehyde-3-phosphate dehydrogenase)
- TM4SF1 (transmembrane 4 L six family member 1)
- TXNRD1 (thioredoxin reductase 1)
- HSPA5 (heat shock protein family A (Hsp70) member 5)
- MT2A (metallothionein 2A)
- SCD (stearoyl-CoA desaturase)
- EGR1 (early growth response 1)
- TMSB10 (thymosin beta 10)
- FTH1 (ferritin heavy chain 1)
- WARS1 (tryptophanyl-tRNA synthetase 1)
- KPNA4 (karyopherin subunit alpha 4)
- ACTG1 (actin gamma 1)
- LOC112694756 (uncharaterized LOC112694756)
- EMP1 (epithelial membrane protein 1)
- POLR2A (RNA polymerase II subunit A)
- ITGB1 (integrin subunit beta 1)
- MAP1LC3B (microtubule associated protein 1 light chain 3 beta)
- AHNAK (AHNAK nucleoprotein)
- SRGN (serglycin)
- ASAP1 (ArfGAP with SH3 domain, ankyrin repeat and PH domain 1)
- SERPINB9 (serpin family B member 9)
- RPL35A (ribosomal protein L35a)
- STAT1 (signal transducer and activator of transcription 1)
- DDX5 (DEAD-box helicase 5)
- SPRY4 (sprouty RTK signaling antagonist 4)
- HLA-B (major histocompatibility complex, class I, B)
- PHLDA1 (pleckstrin homology like domain family A member 1)
- MT1E (metallothionein 1E)
- PARP14 (poly(ADP-ribose) polymerase family member 14)
- FTL (ferritin light chain)
- MT1X (metallothionein 1X)
- PPP2CA (protein phosphatase 2 catalytic subunit alpha)
- HELZ2 (helicase with zinc finger 2)
- TPT1 (tumor protein, translationally-controlled 1)
- RTN4 (reticulon 4)
- SDC4 (syndecan 4)
- TNFRSF10D (TNF receptor superfamily member 10d)
- FUS (FUS DNA/RNA binding protein)
- TP63 (tumor protein p63)
- RAB7A (RAB7A, member RAS oncogene family)
- OSMR (oncostatin M receptor)
- IRF2BP2 (interferon regulatory factor 2 binding protein 2)
- ARL5B (ARF like GTPase 5B)
- KLF6 (KLF transcription factor 6)
- PLEKHB2 (pleckstrin homology domain containing B2)
- HMGA1 (high mobility group AT-hook 1)
- CFLAR (CASP8 and FADD like apoptosis regulator)
- ARF1 (ARF GTPase 1)
- SHC1 (SHC adaptor protein 1)
- RPL28 (ribosomal protein L28)
- NFKB1 (nuclear factor kappa B subunit 1)
- RPS6KA3 (ribosomal protein S6 kinase A3)
- IFIT3 (interferon induced protein with tetratricopeptide repeats 3)
- CUL1 (cullin 1)
- GCLM (glutamate-cysteine ligase modifier subunit)
- H1-0 (H1.0 linker histone)
- ZBTB38 (zinc finger and BTB domain containing 38)
- TNFRSF6B (TNF receptor superfamily member 6b)
- ZNF267 (zinc finger protein 267)
- TRIP12 (thyroid hormone receptor interactor 12)
- ZFX (zinc finger protein X-linked)
- MAPK8 (mitogen-activated protein kinase 8)
- SERPINB6 (serpin family B member 6)
- CAPN2 (calpain 2)
- SPRED2 (sprouty related EVH1 domain containing 2)
- ERCC1 (ERCC excision repair 1, endonuclease non-catalytic subunit)
- BIRC2 (baculoviral IAP repeat containing 2)
- GNB1 (G protein subunit beta 1)
- CKS2 (CDC28 protein kinase regulatory subunit 2)
- KDM3A (lysine demethylase 3A)
- GCNT2 (glucosaminyl (N-acetyl) transferase 2 (I blood group))
- ARHGAP5 (Rho GTPase activating protein 5)
- NFKBIZ (NFKB inhibitor zeta)
- RPL38 (ribosomal protein L38)
- HDLBP (high density lipoprotein binding protein)
- ZNF217 (zinc finger protein 217)
- USP12 (ubiquitin specific peptidase 12)
- IFNGR2 (interferon gamma receptor 2)
- IRF1 (interferon regulatory factor 1)
- JUN (Jun proto-oncogene, AP-1 transcription factor subunit)
- IFITM1 (interferon induced transmembrane protein 1)
- FBXO11 (F-box protein 11)
- RPL6 (ribosomal protein L6)
- HBP1 (HMG-box transcription factor 1)
- HJURP (Holliday junction recognition protein)
- RRBP1 (ribosome binding protein 1)
- PAIP2 (poly(A) binding protein interacting protein 2)
- HNRNPL (heterogeneous nuclear ribonucleoprotein L)
- RNF168 (ring finger protein 168)
- PSD3 (pleckstrin and Sec7 domain containing 3)
- NT5E (5'-nucleotidase ecto)
- IL6ST (interleukin 6 cytokine family signal transducer)
- ZSWIM6 (zinc finger SWIM-type containing 6)
- PLSCR1 (phospholipid scramblase 1)
- NPR2 (natriuretic peptide receptor 2)
- RIGI (RNA sensor RIG-I)
- NAMPT (nicotinamide phosphoribosyltransferase)
- PTPN12 (protein tyrosine phosphatase non-receptor type 12)
- PRNP (prion protein (Kanno blood group))
- PSMB7 (proteasome 20S subunit beta 7)
